# LJP005 MDAMB231 24H-torin-2-0.12

Organism: Homo sapiens
Source: Enrichr library LINCS L1000 Chem Pert
Set type: genes differentially expressed after treatment with a drug or compound
Resource: https://clue.io/

Up-regulated or higher (24):
- ST6GAL1 (ST6 beta-galactoside alpha-2,6-sialyltransferase 1)
- DHRS3 (dehydrogenase/reductase 3)
- S100P (S100 calcium binding protein P)
- MCOLN1 (mucolipin TRP cation channel 1)
- RELB (RELB proto-oncogene, NF-kB subunit)
- CDH6 (cadherin 6)
- PDCD4 (programmed cell death 4)
- SERPINB9 (serpin family B member 9)
- CTSB (cathepsin B)
- TPP1 (tripeptidyl peptidase 1)
- BCL3 (BCL3 transcription coactivator)
- AFF1 (ALF transcription elongation factor 1)
- ERBB2 (erb-b2 receptor tyrosine kinase 2)
- HLA-DQA1 (major histocompatibility complex, class II, DQ alpha 1)
- NUPR1 (nuclear protein 1, transcriptional regulator)
- AHNAK2 (AHNAK nucleoprotein 2)
- HLA-DQB1 (major histocompatibility complex, class II, DQ beta 1)
- GPR137B (G protein-coupled receptor 137B)
- ABCA1 (ATP binding cassette subfamily A member 1)
- CFB (complement factor B)
- COPS7A (COP9 signalosome subunit 7A)
- KYNU (kynureninase)
- LDOC1 (LDOC1 regulator of NFKB signaling)
- MAFF (MAF bZIP transcription factor F)

Down-regulated or lower (31):
- BNIP3 (BCL2 interacting protein 3)
- CA2 (carbonic anhydrase 2)
- CDC42 (cell division cycle 42)
- CDK1 (cyclin dependent kinase 1)
- CENPU (centromere protein U)
- CSE1L (chromosome segregation 1 like)
- DTL (denticleless E3 ubiquitin protein ligase adapter)
- FEN1 (flap structure-specific endonuclease 1)
- GINS2 (GINS complex subunit 2)
- GRIA2 (glutamate ionotropic receptor AMPA type subunit 2)
- H4C3 (H4 clustered histone 3)
- HMGB2 (high mobility group box 2)
- HNRNPAB (heterogeneous nuclear ribonucleoprotein A/B)
- IL13RA2 (interleukin 13 receptor subunit alpha 2)
- MYBL1 (MYB proto-oncogene like 1)
- MYBL2 (MYB proto-oncogene like 2)
- NUSAP1 (nucleolar and spindle associated protein 1)
- PARP2 (poly(ADP-ribose) polymerase 2)
- PCLAF (PCNA clamp associated factor)
- PCNA (proliferating cell nuclear antigen)
- PTTG1 (PTTG1 regulator of sister chromatid separation, securin)
- RRM2 (ribonucleotide reductase regulatory subunit M2)
- SERTAD2 (SERTA domain containing 2)
- SMYD2 (SET and MYND domain containing 2)
- TOMM34 (translocase of outer mitochondrial membrane 34)
- TOP2A (DNA topoisomerase II alpha)
- TPX2 (TPX2 microtubule nucleation factor)
- TYMS (thymidylate synthetase)
- UBE2C (ubiquitin conjugating enzyme E2 C)
- YWHAB (tyrosine 3-monooxygenase/tryptophan 5-monooxygenase activation protein beta)
- ZWINT (ZW10 interacting kinetochore protein)
